Organism: Homo sapiens
Source: Harmonizome dataset CMAP Signatures of Differentially Expressed Genes for Small Molecules
Set type: small molecule perturbation
Association: gene-small molecule associations by differential expression of gene following small molecule perturbation
Measurement: gene expression by microarray

Increased expression (99):
- ALDH3B1 (aldehyde dehydrogenase 3 family member B1)
- AMIGO2 (adhesion molecule with Ig like domain 2)
- AREG (amphiregulin)
- ARHGEF2 (Rho/Rac guanine nucleotide exchange factor 2)
- ARL14 (ARF like GTPase 14)
- ARMC6 (armadillo repeat containing 6)
- ASIC3 (acid sensing ion channel subunit 3)
- ASNS (asparagine synthetase (glutamine-hydrolyzing))
- ATF4 (activating transcription factor 4)
- ATXN1 (ataxin 1)
- BCL3 (BCL3 transcription coactivator)
- BICD1 (BICD cargo adaptor 1)
- BMP2 (bone morphogenetic protein 2)
- CALHM2 (calcium homeostasis modulator family member 2)
- CBS (cystathionine beta-synthase)
- CDC42EP3 (CDC42 effector protein 3)
- CDKN1A (cyclin dependent kinase inhibitor 1A)
- CEBPB (CCAAT enhancer binding protein beta)
- CEBPG (CCAAT enhancer binding protein gamma)
- CHAC1 (ChaC glutathione specific gamma-glutamylcyclotransferase 1)
- CTH (cystathionine gamma-lyase)
- CXCL2 (C-X-C motif chemokine ligand 2)
- CXCL3 (C-X-C motif chemokine ligand 3)
- CYP1B1 (cytochrome P450 family 1 subfamily B member 1)
- DDIT3 (DNA damage inducible transcript 3)
- DDIT4 (DNA damage inducible transcript 4)
- DHRS9 (dehydrogenase/reductase 9)
- DUSP10 (dual specificity phosphatase 10)
- ECM2 (extracellular matrix protein 2)
- ELF3 (E74 like ETS transcription factor 3)
- FGF2 (fibroblast growth factor 2)
- GK (glycerol kinase)
- GRB7 (growth factor receptor bound protein 7)
- HLCS (holocarboxylase synthetase)
- HNRNPD (heterogeneous nuclear ribonucleoprotein D)
- HOXB2 (homeobox B2)
- ID4 (inhibitor of DNA binding 4)
- IL33R (interleukin 33 receptor)
- INHBE (inhibin subunit beta E)
- ITGB8 (integrin subunit beta 8)
- JUNB (JunB proto-oncogene, AP-1 transcription factor subunit)
- KAZALD1 (Kazal type serine peptidase inhibitor domain 1)
- KDM4C (lysine demethylase 4C)
- KDM7A (lysine demethylase 7A)
- KLF4 (KLF transcription factor 4)
- KLF5 (KLF transcription factor 5)
- KRT34 (keratin 34)
- LARP6 (La ribonucleoprotein 6, translational regulator)
- MFNG (MFNG O-fucosylpeptide 3-beta-N-acetylglucosaminyltransferase)
- MOCOS (molybdenum cofactor sulfurase)
- MYL4 (myosin light chain 4)
- NIBAN1 (niban apoptosis regulator 1)
- NNMT (nicotinamide N-methyltransferase)
- NUPR1 (nuclear protein 1, transcriptional regulator)
- PCK2 (phosphoenolpyruvate carboxykinase 2, mitochondrial)
- PDCD4 (programmed cell death 4)
- PDE4D (phosphodiesterase 4D)
- PHGDH (phosphoglycerate dehydrogenase)
- PHLDA1 (pleckstrin homology like domain family A member 1)
- PID1 (phosphotyrosine interaction domain containing 1)
- PIM1 (Pim-1 proto-oncogene, serine/threonine kinase)
- PMAIP1 (phorbol-12-myristate-13-acetate-induced protein 1)
- POU5F1B (POU class 5 homeobox 1B)
- PPP1R15A (protein phosphatase 1 regulatory subunit 15A)
- PSAT1 (phosphoserine aminotransferase 1)
- PSPH (phosphoserine phosphatase)
- PTGS2 (prostaglandin-endoperoxide synthase 2)
- PTX3 (pentraxin 3)
- QKI (QKI, KH domain containing RNA binding)
- RAB6A (RAB6A, member RAS oncogene family)
- RNF41 (ring finger protein 41)
- RPL35A (ribosomal protein L35a)
- RUNX1 (RUNX family transcription factor 1)
- S100P (S100 calcium binding protein P)
- SLC1A4 (solute carrier family 1 member 4)
- SLC1A5 (solute carrier family 1 member 5)
- SLC30A1 (solute carrier family 30 member 1)
- SLC3A2 (solute carrier family 3 member 2)
- SLC7A1 (solute carrier family 7 member 1)
- SLC7A11 (solute carrier family 7 member 11)
- SLC7A5 (solute carrier family 7 member 5)
- SMAD7 (SMAD family member 7)
- SMOX (spermine oxidase)
- SPSB3 (splA/ryanodine receptor domain and SOCS box containing 3)
- STC2 (stanniocalcin 2)
- SYT1 (synaptotagmin 1)
- TAOK1 (TAO kinase 1)
- TBC1D22A (TBC1 domain family member 22A)
- THBD (thrombomodulin)
- TINAGL1 (tubulointerstitial nephritis antigen like 1)
- TNFSF15 (TNF superfamily member 15)
- TRAF4 (TNF receptor associated factor 4)
- TRIB3 (tribbles pseudokinase 3)
- TRPM4 (transient receptor potential cation channel subfamily M member 4)
- TSC22D3 (TSC22 domain family member 3)
- XBP1 (X-box binding protein 1)
- ZER1 (zyg-11 related cell cycle regulator)
- ZFX (zinc finger protein X-linked)
- ZNF140 (zinc finger protein 140)

Decreased expression (96):
ACSL5, ADRB2, AIRE, B9D2, C1orf105, C5AR2, CBX8, CCDC198, CD68, CHGB, CHST8, CNKSR2, CNNM1, CRMP1, CSF1R, CTAGE1, CUZD1, DCAF13, DCLRE1B, DIXDC1, DRD1, DTX4, ENTPD7, EPHB3, EPN1,
FAM186A, FBXW7, FGF22, FHOD1, GADD45G, GLB1L, GNA15, GPR21, GRK3, HESX1, HOXC8, HOXD11, IL7, IPCEF1, KCNA6, KCNJ8, KCNS3, KLHL29, KLK7, LOC202181, MC1R, MEGF6, METTL16, MRNIP, NDP,
NIPAL2, NKX2-8, NOL12, OBSCN, OPRPN, OSBP2, OTUB2, PAK1, PALMD, PICK1, PLEKHA6, PLG, PRDM12, PSG11, PTDSS2, RAB3A, RAB40AL, RABL6, RFPL3, RHPN1-AS1, RNF126P1, SCN2A, SEMA4A, SERPINI2, SLC5A2,
SOSTDC1, SPRY1, SSTR5, SULT1E1, TCEAL2, TDO2, TEX14, TLX3, TMC5, TNFRSF17, TNFRSF8, TNNT2, TRANK1, TUBA3C, VN1R1, WDR4, WNT16, ZNF280B, ZNF408, ZNF484, ZNF552

Gene set: valinomycin-5962
